Organism: Rattus norvegicus
Source: Enrichr library DrugMatrix
Set type: genes differentially expressed in rat or human cells and tissues after a compound
Resource: https://ntp.niehs.nih.gov/drugmatrix/

Up-regulated or higher (284):
Acaa2 Ace Acox1 Acox2 Acsl4 Adamtsl4 Adh1c Adora3 Ahcy Aig1 Aldh3a2 Apoa1 Apoa5 Arf4 Tat Atg12 Atp1b1 Atp5mc2 Atp5mc3 Atp6ap2 Banf1 Bckdhb Brk1 Btg2 C1qbp
C2cd5 C4bpa C4bpb Canx Casp4 Ccdc47 Cd14 Cdc50b Cdh17 Cdo1 Cdv3l1 Cenpi CES5 Chac1 Cidea Cisd1 Cisd3 Clcc1 Cltc Clu Coa5 Copa Cox5a Cp Cpb2
Cpeb4 Cpt1a Crat Creg1 Ctsl Cycs Cyp17a1 Cyp1a2 Cyp3a9 Cyp4b1 Cyp7a1 Degs1 Dmgdh Dpyd Dsp Dstn Ece1 Eef1b2 Eif2s1 Eif3h Eif4g2 Eif5 Emc3 Enc1 Enpp3
Ephx2 Erlin1 Esd Etf1 Etnk1 Ets2 F5 Fam120a Fgb Fh Fmo3 Fmo5 Fth1 G3bp2 G6pc1 Gadd45a Gars1 Gdf15 Glod5 Gnai3 Gstm1 Gtpbp2 Gys2 H1f0 Hadhb
Hbs1l Hdip1 Herpud1 HIAT1 Hmga2 Hmgcr Hmgn3 Hmox1 Hnrnpk Hp Hprt1 Hrg Hsd17b6 Hspa5 Hspb8 Hspe1 Iars1 Icam1 Ifrd1 Igfbp2 Il1rap Itga7 Itih3 Itih4 Jagn1
Kcna2 Kctd6 Kdelr2 Klf9 Kti12 Lamp2 Lcn2 LOC120102456 LOC679725 Lrpprc Lrrfip1 Manba Marchf6 Mat1a Mfsd2a Micos10 Minpp1 Mknk1 Mrfap1 Mrps18b Mtch2 Myo1b Ndel1 Ndufa3 Ndufb10
Nedd4l Nifk Nlgn2 Npm1 Nptxr Nrbp2 Nsun2 Nudt4 Nudt7 Nupr1 Orm1 Os9 P4hb Pah Pcca Pck1 Pcolce Pcsk6 Pdk4 Pdlim1 Pecr Pgam1 Phb2 Pitpnb Pnpla2
Pold4 Popdc2 Ppargc1a Ppp2ca Prcp Prkar2a Prodh1 Prps1 Psma6 Psmd2 Ptpn11 Pttg1ip Pxmp4 Rab6a Rack1 Rad23b Rapgef4 Rbm8a Rbpms2 Rcl1 Rdh16 Reep6 Retreg1 Retsat RGD1561181
Rnf10 Rnf139 Rnps1 Rpl10 Rpl10a Rpl12 Rpl23 Rpl29 Rpl32 Rpl39 Rpl6 Rps10 Rps11 Rps15 Rps19 Rps20 Rps3a Rps5 Rps6 Rps8 Rraga Sars1 Sdcbp Sds Sec11a
Sephs2 Serp1 Serpina3n Serping1 Sik1 Slc25a25 Slc25a3 Slc25a33 Slc27a2 Slc38a2 Slc38a3 Slc38a4 Slc3a2 Slc4a4 Smim14 Smpd1 Snw1 Sorbs1 Spsb1 Sptbn1 Srm Srxn1 Stat3 Sumo3 Tacr1
Tcp1 Tfrc Tgoln2 Timm23 Tm4sf4 Tmed10 Tmed7 Tmed9 Tmem14c Tmem248 Tmem38b Tnf Tnfrsf9 Tomm22 Tpt1 Tspan31 Txndc12 Txnip Ube2b Ube2j2 Ube3c Ubr4 UGT1A6 Uso1 Vdac2
Vdac3 Vmp1 Wbp2 Wdr83os Yars1 Zeb1 Zfp354a Zfp36 Zfp36l2

Down-regulated or lower (316):
Glyatl2, Arhgef19, Rnaset2, Mtarc1, Prdx4, Macrod1, Rps17, Gbe1, RGD1565889, Mxd4, Atp5po, Osgin1, Rarres2, Sdc2, Gadd45gip1, Atp5f1c, Use1, Hibadh, Dnpep, Nit2, Acadvl, Mbl1, Ran, Cyp2c11, Kmt2b,
Lias, Selenof, Pyroxd2, Sdf2l1, Amacr, Tardbp, Ldhal1, Serpina3m, Hal, Cyp2e1, RT1-Da, Pigr, Gamt, Hsd3b7, Cavin3, Baat, Lhpp, Slc19a2, Dcxr, Grpel1, Ugp2, Ftcd, Apoe, Dhtkd1, Cyp51,
Ca3, Psmb3, Dohh, Fabp1, Ehhadh, Tsc22d1, Ugt2b15, Wbp1l, Nrep, Ddc, Ndufv2, Bri3, Pxmp2, C13h1orf115, Pon1, Cd74, Selenbp1, Dio1, Gckr, Hnrnpm, Tmem256, Urah, Atp5f1a, Ldhd, Nr1h3,
Araf, Tbca, Rnls, Trap1, Ei24, Eef2, RGD1565157, Tmbim6, Asgr1, Cox7b, Ethe1, Npc2, Ctsc, Selenop, Plg, Gnmt, Map2k5, Carhsp1, Amfr, Tst, Adipor2, Acsl1, Aadac, Upb1, Apoa2,
Mpnd, Alad, Acadm, Pdia3, Psma4, Ces1e, Dhrs1, Cfi, Aox1, Anapc11, Ang, C1qa, Smad5, Otc, Bkgd, Haao, Nipsnap3a, Serpind1, Wfdc2, Oaf, Dpys, Lrp1, Uqcc2, Cyp4f6, Rnase4,
Stac3, Kdelr1, Hsd17b2, Zfp36l1, Mrpl16, Arf5, Slc66a2, Abcb11, Sigmar1, Acadl, Aldh6a1, Txndc15, Fetub, Fmo1, LOC120101643, Cxcl12, Nsdhl, Pfdn5, Echs1, Sod1, Lipc, Spp2, Sult1e1, Rrp7a, LOC685548,
Rbp1, Pemt, Csrp1, Msmo1, Slc10a1, Mrpl28, Isca2, Pnp, Sub1, Slc22a7, Rida, Echdc2, Hacl1, Mal2, Kynu, Psma5, Agxt2, Arap1, Sccpdh, Slc22a1, Sdf4, Mcee, C9, Csad, Pgap6,
Stt3b, Tmem50a, Tmem53, Gsta2, Vtn, Proc, Khk, Fabp7, Sult2a1, Gucy1b2, Snrnp25, Srd5a1, Maob, RGD1309362, Serpina3c, Nme3, Rdh7, Nnt, Dhrs3, Erp29, Gchfr, Psme1, Abcc6, Slco2b1, Znrf1,
Acss2, Ivd, Inmt, Mrpl15, Slc37a4, Cideb, Nt5e, Prodh2, Fasn, Fahd2a, Mst1, Gjb1, SULT1C1, Gstt3, Comt, Fbxo9, Cdc50a, Gsta3, Kank1, Gc, Ugdh, Creld2, Swi5, Serpina10, Adi1,
Txn1, Ppa1, Cxxc5, Prkd3, Lcat, Sparc, Asgr2, Manf, Ubl4a, Fads2, Gck, Cyp2c6, Kmo, Hspa8, Fam162a, Qprt, Cyp3a18, Mogs, Idi1, Tmem150a, Acly, Cyp2c22, Yipf1, Ndufb8, Pbld1,
Psmb4, Mgat4b, Atp5mc1, Stmp1, Fads1, Pgrmc1, C3, Clpx, Cpq, Tmem205, Ibsp, Msrb1, Ccl6, Ephx1, Sult1a1, Zfyve21, Pmvk, Avpr1a, Mgst1, Bsg, Trir, Acads, F10, HSD3B, Apoc1,
Hadh, Ebp, Pdia5, Gcgr, Plbd2, Hao2, St3gal6, Pklr, Gclm, Shmt2, Lamtor2, Mpc1, Vkorc1, Grhpr, Enpp2, Cebpa, Ltap1, Psmb10, S100a16, Camk1, Stard10, Cyp2a2, Prph, Pgk1, Azgp1,
Cyp2f4, Ldha, Ctsf, Abhd14b, Tubb4b, Ppp1r3c, G0s2, Prdx1, Cela1, Ces1c, Cth, Ebpl, Lage3, Mtarc2, Nipsnap1, Nfe2l2

Set: Cyclopropane Carboxylic Acid-375 mg/kg in Water-Rat-Liver-5d
